CPC012 A375 6H-BRD-K81813927-10.0
Homo sapiens, Enrichr library LINCS L1000 Chem Pert

Set type: genes differentially expressed after treatment with a drug or compound
Resource: https://clue.io/

Up-regulated or higher (8):
APOE, CNTN1, DBH, EIF1AX, HTR5A, MELK, PTK2B, RREB1

Down-regulated or lower (11):
ACOX1, APOOL, EFCAB11, EIF1AX, EPAS1, FOXM1, KERA, NRXN2, OGT, PTPRF, TOR1AIP1
